Set: CPC017 A549 24H-cdc-10.0
Species: Homo sapiens
Database: Enrichr library LINCS L1000 Chem Pert
Set type: genes differentially expressed after treatment with a drug or compound
Resource: https://clue.io/

Up-regulated or higher (48):
AAGAB, AAMDC, ACAA2, ARSD, B3GALT4, BTF3P11, CCDC30, CCKBR, CD4, CEP104, COCH, COX7C, DDX28, DYNC1LI2, FPGS, FZD9, GGCX, GLO1, HACL2, HMGA2, HNRNPA3, IL16, IREB2, ITGA2B, KAZALD1,
KCNK5, KEL, KNG1, KRTAP9-9, LMX1B, LOXL2, MTMR4, NPY, OGT, PIP4K2A, PLXNB2, PNP, PPFIBP2, PPIA, PRNP, PTMA, PUS7L, RPAIN, SYNRG, ULK2, UMPS, UTP25, WASHC3

Down-regulated or lower (48):
AARS1, ABCA5, ACSBG1, AKR1C1, AMDHD2, AOAH, AOX1, AQP1, ARL4C, ATXN2L, B3GALT1, BAX, C14orf93, CCDC15, CCL18, CCL5, CCNL2, CCP110, CD3E, CD58, CDK13, CEP85, CLDN7, CLEC4M, DNAJC1,
DNAJC15, EFCAB11, EHMT1, EIF1AX, ELAVL4, EPAS1, FBXL6, GAPDH, GRK3, LRP10, NCK2, NPRL2, NR2C2, NR2E1, NSG1, PGM1, PLEKHH3, RAB4A, RAC2, TSPAN4, ZMIZ1, ZNF783, ZNHIT2
